BRD-K93123848_RAF 265_HEPG2_24_h_1.11_um
Homo sapiens, Harmonizome dataset LINCS L1000 CMAP Signatures of Differentially Expressed Genes for Small Molecules

Set type: small molecule perturbation
Association: gene-small molecule associations by differential expression of gene following small molecule perturbation
Measurement: gene expression by L1000 assay

Increased expression (65):
- 1060P11.3
- ABCC3 (ATP binding cassette subfamily C member 3)
- ABLIM1 (actin binding LIM protein 1)
- AKR1C2 (aldo-keto reductase family 1 member C2)
- AKR1C3 (aldo-keto reductase family 1 member C3)
- ALDH3A2 (aldehyde dehydrogenase 3 family member A2)
- APOC2 (apolipoprotein C2)
- ASNS (asparagine synthetase (glutamine-hydrolyzing))
- ATF4 (activating transcription factor 4)
- BASP1 (brain abundant membrane attached signal protein 1)
- BCHE (butyrylcholinesterase)
- BCL6 (BCL6 transcription repressor)
- BDH1 (3-hydroxybutyrate dehydrogenase 1)
- BEX1 (brain expressed X-linked 1)
- CBS (cystathionine beta-synthase)
- CES1 (carboxylesterase 1)
- COLEC12 (collectin subfamily member 12)
- DDIT4 (DNA damage inducible transcript 4)
- DDX42 (DEAD-box helicase 42)
- EFS (embryonal Fyn-associated substrate)
- EIF4EBP1 (eukaryotic translation initiation factor 4E binding protein 1)
- ERBB2 (erb-b2 receptor tyrosine kinase 2)
- GCLC (glutamate-cysteine ligase catalytic subunit)
- GOLGA8A (golgin A8 family member A)
- GOLGA8B (golgin A8 family member B)
- GPR183 (G protein-coupled receptor 183)
- H2AC6 (H2A clustered histone 6)
- HERPUD1 (homocysteine inducible ER protein with ubiquitin like domain 1)
- HLA-DQA1 (major histocompatibility complex, class II, DQ alpha 1)
- IFRD1 (interferon related developmental regulator 1)
- IGFBP1 (insulin like growth factor binding protein 1)
- LYPD1 (LY6/PLAUR domain containing 1)
- MME (membrane metalloendopeptidase)
- MTHFD2 (methylenetetrahydrofolate dehydrogenase (NADP+ dependent) 2, methenyltetrahydrofolate cyclohydrolase)
- MYO10 (myosin X)
- NBPF10 (NBPF member 10)
- NR1D2 (nuclear receptor subfamily 1 group D member 2)
- NRIP1 (nuclear receptor interacting protein 1)
- NUPR1 (nuclear protein 1, transcriptional regulator)
- OGT (O-linked N-acetylglucosamine (GlcNAc) transferase)
- PCK2 (phosphoenolpyruvate carboxykinase 2, mitochondrial)
- PDCD4 (programmed cell death 4)
- PHGDH (phosphoglycerate dehydrogenase)
- PLAC8 (placenta associated 8)
- PPL (periplakin)
- PRKCA (protein kinase C alpha)
- PRKCI (protein kinase C iota)
- PSAT1 (phosphoserine aminotransferase 1)
- PSPH (phosphoserine phosphatase)
- PTX3 (pentraxin 3)
- RBKS (ribokinase)
- SEL1L3 (SEL1L family member 3)
- SHTN1 (shootin 1)
- SLC1A4 (solute carrier family 1 member 4)
- SLC26A2 (solute carrier family 26 member 2)
- SLC7A1 (solute carrier family 7 member 1)
- SLC7A11 (solute carrier family 7 member 11)
- SNHG32 (small nucleolar RNA host gene 32)
- SRSF11 (serine and arginine rich splicing factor 11)
- SRSF7 (serine and arginine rich splicing factor 7)
- TNS3 (tensin 3)
- TRA2A (transformer 2 alpha homolog)
- TRIOBP (TRIO and F-actin binding protein)
- TUG1 (taurine up-regulated 1)
- ZBTB38 (zinc finger and BTB domain containing 38)

Decreased expression (39):
AQP1, CCN2, CD59, CEMIP2, COX7A1, DSG2, DUSP6, EFHD2, FABP5, FDFT1, FEZ2, GPI, HPRT1, IDI1, IER3, IGFBP4, ITGA6, KIT, LGALS1, LTF, MPO, PGK1, RGS5, S100P, SCUBE2,
SLC12A2, SLC16A3, SOX4, SPARCL1, SPTBN1, TCN1, TENT5A, TFF3, TFPI, TGFBR2, TMEM97, VDAC1, YTHDF1, YWHAB
